Gene list: CPC016 NPC 24H-sp 600125-10.0
Species: Homo sapiens
Database: Enrichr library LINCS L1000 Chem Pert
Set type: genes differentially expressed after treatment with a drug or compound
Resource: https://clue.io/

Up-regulated or higher (44):
REEP4, RPAP1, ALDOA, SYNRG, RHOV, BMP1, TNPO2, NRSN2, DTNA, NPEPL1, PSMD10, KLHL9, RPA1, PODNL1, YRDC, ZNF10, WSB2, IREB2, LST1, IFT122, ZNF329, APOA1, TBC1D1, MLEC, WNT7A,
ITGB4, PPP1R14B, EP300, LOC100170939, XK, BRD3OS, USP15, ADK, IMPG1, HAVCR1, NRTN, PKLR, PPP2R5B, ASRGL1, CD4, CTNNAL1, RREB1, MVB12B, NRXN2

Down-regulated or lower (22):
- COL8A1 (collagen type VIII alpha 1 chain)
- CDKN2D (cyclin dependent kinase inhibitor 2D)
- LINC00574 (long independently transcribed non-coding RNA 574)
- ASGR2 (asialoglycoprotein receptor 2)
- PRKAR1B (protein kinase cAMP-dependent type I regulatory subunit beta)
- AKT1 (AKT serine/threonine kinase 1)
- DNAJC9 (DnaJ heat shock protein family (Hsp40) member C9)
- CENPC (centromere protein C)
- DPT (dermatopontin)
- EML3 (EMAP like 3)
- APOC4 (apolipoprotein C4)
- PMM2 (phosphomannomutase 2)
- YME1L1 (YME1 like 1 ATPase)
- DHRS2 (dehydrogenase/reductase 2)
- GHRHR (growth hormone releasing hormone receptor)
- BCAT2 (branched chain amino acid transaminase 2)
- SLC35F2 (solute carrier family 35 member F2)
- ATP2A3 (ATPase sarcoplasmic/endoplasmic reticulum Ca2+ transporting 3)
- ARFIP2 (ARF interacting protein 2)
- CCR9 (C-C motif chemokine receptor 9)
- PGRMC1 (progesterone receptor membrane component 1)
- CAPN10 (calpain 10)
